# Verteporfin_NCI-H23

Organism: Homo sapiens
Source: Harmonizome dataset Tahoe Therapeutics Tahoe 100M Perturbation Atlas
Set type: drug perturbation
Association: gene-drug perturbation associations by differential expression of gene following drug perturbation
Measurement: gene expression by RNA-seq

Verteporfin perturbation in NCI-H23 cell line (Tahoe Therapeutics)

Increased expression (100):
- AKAP12 (A-kinase anchoring protein 12)
- EGR1 (early growth response 1)
- ITPR2 (inositol 1,4,5-trisphosphate receptor type 2)
- HMGA2 (high mobility group AT-hook 2)
- AFF3 (ALF transcription elongation factor 3)
- PITPNC1 (phosphatidylinositol transfer protein cytoplasmic 1)
- VIM (vimentin)
- PDE10A (phosphodiesterase 10A)
- KLF6 (KLF transcription factor 6)
- LOC102724023 (glutamine amidotransferase class 1 domain containing 3B)
- THSD4 (thrombospondin type 1 domain containing 4)
- PHLDA1 (pleckstrin homology like domain family A member 1)
- OSMR (oncostatin M receptor)
- PCBP1 (poly(rC) binding protein 1)
- PHLDB2 (pleckstrin homology like domain family B member 2)
- HLA-B (major histocompatibility complex, class I, B)
- TANC2 (tetratricopeptide repeat, ankyrin repeat and coiled-coil containing 2)
- ANP32E (acidic nuclear phosphoprotein 32 family member E)
- RYR3 (ryanodine receptor 3)
- STC1 (stanniocalcin 1)
- PFN1 (profilin 1)
- ITSN1 (intersectin 1)
- P4HB (prolyl 4-hydroxylase subunit beta)
- KCNMA1 (potassium calcium-activated channel subfamily M alpha 1)
- SHANK2 (SH3 and multiple ankyrin repeat domains 2)
- SEMA3C (semaphorin 3C)
- CITED2 (Cbp/p300 interacting transactivator with ED-rich tail 2)
- LATS2 (large tumor suppressor kinase 2)
- LOXL2 (lysyl oxidase like 2)
- EGFR (epidermal growth factor receptor)
- EPAS1 (endothelial PAS domain protein 1)
- CACNA1A (calcium voltage-gated channel subunit alpha1 A)
- TCIM (transcriptional and immune response regulator)
- JUN (Jun proto-oncogene, AP-1 transcription factor subunit)
- IFI6 (interferon alpha inducible protein 6)
- CLDN1 (claudin 1)
- MYADM (myeloid associated differentiation marker)
- SCD (stearoyl-CoA desaturase)
- ERO1A (endoplasmic reticulum oxidoreductase 1 alpha)
- MAP3K20 (mitogen-activated protein kinase kinase kinase 20)
- PTMS (parathymosin)
- MARCKS (myristoylated alanine rich protein kinase C substrate)
- NCOA7 (nuclear receptor coactivator 7)
- MTHFD1L (methylenetetrahydrofolate dehydrogenase (NADP+ dependent) 1 like)
- HMGA1 (high mobility group AT-hook 1)
- NTSR1 (neurotensin receptor 1)
- TPM4 (tropomyosin 4)
- MCL1 (MCL1 apoptosis regulator, BCL2 family member)
- GRAMD1B (GRAM domain containing 1B)
- VCL (vinculin)
- SREK1 (splicing regulatory glutamic acid and lysine rich protein 1)
- PABPN1 (poly(A) binding protein nuclear 1)
- CCND1 (cyclin D1)
- ICAM1 (intercellular adhesion molecule 1)
- TFPI (tissue factor pathway inhibitor)
- SMAD3 (SMAD family member 3)
- EIF4G1 (eukaryotic translation initiation factor 4 gamma 1)
- ADARB2 (adenosine deaminase RNA specific B2 (inactive))
- RPL23 (ribosomal protein L23)
- ERRFI1 (ERBB receptor feedback inhibitor 1)
- COL5A2 (collagen type V alpha 2 chain)
- ATP2B1 (ATPase plasma membrane Ca2+ transporting 1)
- HNRNPM (heterogeneous nuclear ribonucleoprotein M)
- SMIM44 (small integral membrane protein 44)
- BIRC3 (baculoviral IAP repeat containing 3)
- PSD3 (pleckstrin and Sec7 domain containing 3)
- CDCP1 (CUB domain containing protein 1)
- FTH1 (ferritin heavy chain 1)
- FNDC3B (fibronectin type III domain containing 3B)
- FAM13A (family with sequence similarity 13 member A)
- RNF213 (ring finger protein 213)
- IER2 (immediate early response 2)
- TFAP2A (transcription factor AP-2 alpha)
- RAB5B (RAB5B, member RAS oncogene family)
- TMSB10 (thymosin beta 10)
- OLR1 (oxidized low density lipoprotein receptor 1)
- DCAF8 (DDB1 and CUL4 associated factor 8)
- BNC2 (basonuclin zinc finger protein 2)
- TAPBP (TAP binding protein)
- BASP1 (brain abundant membrane attached signal protein 1)
- CUX1 (cut like homeobox 1)
- KIRREL1 (kirre like nephrin family adhesion molecule 1)
- TNFAIP3 (TNF alpha induced protein 3)
- VASP (vasodilator stimulated phosphoprotein)
- PARP14 (poly(ADP-ribose) polymerase family member 14)
- WWOX (WW domain containing oxidoreductase)
- ABCA7 (ATP binding cassette subfamily A member 7)
- HDGF (heparin binding growth factor)
- SERBP1 (SERPINE1 mRNA binding protein 1)
- BCAP29 (B cell receptor associated protein 29)
- STC2 (stanniocalcin 2)
- SVIL (supervillin)
- LDHA (lactate dehydrogenase A)
- CDH11 (cadherin 11)
- BHLHE41 (basic helix-loop-helix family member e41)
- NPAS2 (neuronal PAS domain protein 2)
- PCOLCE2 (procollagen C-endopeptidase enhancer 2)
- PDE4B (phosphodiesterase 4B)
- IGF2 (insulin like growth factor 2)
- MYC (MYC proto-oncogene, bHLH transcription factor)

Decreased expression (100):
TFPI2, GAPDH, PABPC1, TXNRD1, NIPBL, ZFAND3, HSPA5, KDM2A, RTN4, GPHN, NPM1, TRIO, CALM2, KTN1, XPO1, YBX3, RICTOR, PPP6R3, FBXO11, POLR2A, HSP90B1, KPNA4, CSDE1, ZCCHC7, NFAT5,
KDM3A, HNRNPA2B1, OGA, PHIP, BBX, WNK1, CAMTA1, IGF2BP3, UBE2H, HSP90AB1, CAPZA1, ADAR, MKLN1, PRKDC, RAD51B, MYL12B, STK4, SLC2A3, TAS2R14, PPP2R5E, MED13L, SPAG9, ASH1L, TEAD1, NAP1L1,
CLTC, TPI1, NCAPD2, UBC, SYNE2, ERC1, TOP2A, EIF4A1, CAMKMT, SMCHD1, RB1CC1, SRPK1, PGK1, ITGB1, VPS13B, EXOC6B, ACTR2, EXOC4, CCND2, LRPPRC, MNAT1, ZNF638, PPP1R12A, PPME1, GSK3B,
ARID2, ATP1B3, PCNX1, ATXN2, WSB1, YWHAZ, OLA1, HELZ, RHEB, NF1, NCOR1, GOLGA4, SIPA1L1, RPL19, CEP192, DDX5, SNRNP200, TAX1BP1, RAB1A, SEPTIN7, PTMA, WDPCP, RPS10, JMJD1C, ZFC3H1
